Organism: Homo sapiens
Source: Enrichr library RNAseq Automatic GEO Signatures Human
Set type: genes differentially expressed between conditions of a GEO RNA-seq study

Up-regulated or higher (250):
TRIM47, MIF4GD, RP11-89K11.1, SYT9, PLEKHG6, RP11-364B14.3, FAM167B, RP13-582O9.6, CGNL1, CRMP1, EPHA3, TSPO, TM7SF2, CLMB, FDFT1, ABCA3, ARL10, PLPPR3, RPL23AP65, ADGRB1, LENG9, NLRX1, HTRA1, GSDMD, CSPG4P10,
HSPA1A, LRP11, RGL3, TUB, NME4, KRTAP19-5, SLC25A1, ACOT1, SYT16, CMBL, SLC16A5, RFLNA, RP5-850E9.3, AHNAK, HBQ1, NALCN, METTL24, MMP12, GDF1, FBXO6, CD9, FADS2, ZIC1, COL27A1, CDKN1C,
LIN7A, COL23A1, SNX33, DTX1, RP1-4G17.5, ALX1, SIX3, SIGIRR, CTD-3105H18.4, BAALC, C8orf44-SGK3, CACNG6, MDGA1, HNF4G, SFRP2, SHROOM4, ACSS3, TYSND1, CRYL1, ZIC3, CLEC2L, ADCK2, SPINDOC, PARVB, ADGRG2,
TMEM229A, CALHM5, SOX7, RP11-49K24.6, UCP2, MESP1, BAD, MAGEE1, BACE1, RHOD, SHANK2, MSI1, DENND5A, ACOT2, SPON1, FIGNL2, ADAMTS7, JPH3, ALDH1A3, TMX2-CTNND1, MIR1199, AC107983.4, JAG2, RNASE1, FADS1,
DUSP26, LOXL1, RP13-395E19.2, IRF5, TMEFF1, MMP11, DECR1, KCNQ1, FURIN, TGFB1I1, RPS3, PPDPF, COL2A1, AC090498.1, SYNC, FLNC, DLL1, TCEA2, TMEM134, RGS7, CH17-13I23.3, IDH2, GATA5, SOX21, SCUBE2,
NEXMIF, EIF1AXP1, PRRT4, URAD, HINT1, NINL, GRIP2, RP11-182J1.14, CYP19A1, SLC33A2, THSD7A, KANK4, POM121L1P, DNM1P47, AC005943.2, SSH3, DACT2, SPINT1, ZNF423, NEUROG1, PRDX5, ACSS1, RGS7BP, UBE2Q2P16, HPSE2,
KIAA1549L, ARL2, AL513122.2, MEDAG, ATP10A, RP11-903H12.5, TMOD1, XXBAC-BPG32J3.22, HTR6, HVCN1, NIBAN2, UNC5D, GOLGA8VP, TCIM, DUX4L9, DLGAP3, GFPT2, SMOC2, MACROD1, ST8SIA2, PAPLN, IGDCC4, PMS2P9, TPPP3, RIPPLY3,
RP11-368J21.3, KLK1, ADCYAP1R1, CUX2, CTC-209L16.1, DCHS1, PCDH20, ALKAL1, OPRK1, HS3ST5, COX8A, CLDN7, PROCA1, ARHGEF17, TSPOAP1, PSMC1P1, C11orf96, PELI3, AL135787.1, UNC45A, MAP6, CIB2, FEZF1, MAGEH1, METTL27,
TRPC6, ZNF469, FSTL4, C16orf86, PACSIN3, MDK, RIPPLY2, PPP1R26, CTF1, LINGO1, RPLP2, RGS20, SPCS2P4, POU2AF3, SCUBE3, PKNOX2, NRSN1, FOLH1, FEZ1, SYTL4, PCDH10, OLIG1, SOX3, LMO2, PLLP,
TMEM200B, MPPED1, PTP4A3, MPI, ITPKB, TNFRSF18, CRIP3, SULT1C4, CHURC1-FNTB, ARPIN, AC023283.1, H2AJ, ACSL6, RPL23AP47, MAPK12, TRIM49C, PODN, CAPN1, BRSK2, ZNF711, RPS6KA2, AMOT, EPB41L1, DCST1, ALDH1L2

Down-regulated or lower (250):
CUL2, CYCS, FOSL2, FKBP14, IGFN1, RP11-400G3.5, PGCKA1, IMPG2, SPATA2, CTB-60B18.6, SPOPL, RP4-559A3.7, RP11-651P23.4, RP11-1280N14.3, HMGB1P3, EDNRA, TMEM33, SPCS3, DDX55, FGFBP1, PTGS2, QTRT2, LAMB3, NAT2, SCIN,
RP11-486O13.5, MAN1A2, NFYAP1, FGFR3, DNAH7, ZSCAN5C, SCOCP1, XRCC6P1, CDC27P1, INHBE, SCN2A, ZNF519, RBMS3, CPS1, HOXA13, GPR101, IGSF10, STK17B, GLS, TFAP2A, DOCK10, HOOK1, ZNF24, UBE2QL1, SAMD12,
NIPAL1, MXD1, NEK1, SUCNR1, NEB, MTCO1P28, ITGB6, TXLNGY, GPATCH11, ETV1, RP13-672B3.2, PCDHB9, VGLL3, RPL39P5, NTRK2, KRT17, LHB, LPAR3, ABCA12, COL12A1, CNTN4, PDE5A, TRIM40, AOC2, TET2,
SP100, ID2, RPL23AP45, HYCC2, RP11-578F21.6, ITGAV, MAT1A, DUSP5, AC003682.17, BCL2, CCDC169-SOHLH2, SMAD7, MSR1, EPAS1, EIF2B1, RP11-1070B7.1, SIRAL2, SULT1C2, NR3C2, CPNE7, AR, RND3, NABP1, GREP1, AC073150.6,
CDKN2B, RASL12, QPCT, SYNPO, FOXN2, BMPR2, PTCHD1, CTD-2623N2.3, RAB27B, CD226, HLA-DPA1, PPP3R1, RP11-210K20.6, CCN1, C2orf66, ARL5A, GALNT3, DSC3, SLC30A6, ZEB2P1, MSTN, YIPF4, SLAMF7, ELSPBP1, WDR17,
AHR, DCT, FOXP2, ARHGAP29, RP11-479O9.3, PLA2G12B, KCNN3, RP4-569D19.5, FUT3, RP11-585F1.8, MAFK, STAC, NIBAN1, KRT80, ZC3H15, RP11-64D22.1, ECM1, ZNF876P, ZNF347, CARF, DDX18, THADA, CSRNP3, TLR1, CFI,
RAB31, CTD-2545M3.6, SGCD, CDH7, DUSP19, RP11-478C6.6, TSPAN13, SLC7A11, COL3A1, LGALS8, OR51E1, SLIT2, BORCS7-ASMT, RP11-111H13.1, BHLHE40, ADCYAP1, LAMTOR3, RP11-497H16.5, NPY1R, HCCS, PYHIN1, AC026348.1, FUT6, RP5-937E21.8, TMEM40,
ZNF709, HLTF, LRRC63, TLR3, XXBAC-BPG246D15.9, HBG2, CTLA4, ZNF534, TSLIG2, TCN2, CTSA, KLF3, VN2R19P, PZP2P, SMARCAD1, ZNF511-PRAP1, YRDCP1, PGAP1, WNT6, PCSK9, DUSP2, CEP15, IKZF2, MTHFD2, SLC9A2,
C18orf54, EIF5B, FNTAP2, ELMOD2, ATP10D, SYTL5, ADH1B, SERPINI1, SMCO3, YY2, POLR1F, ZNF271P, FASTKD2, RP11-654E17.2, FKBP7, TSEN15P2, SLC24A2, RP11-407P18.1, PIK3C3, PNPT1, CH17-478G19.2, ADI1, NLRC4, ETV5, PALS2,
CLEC5A, CGB3, CBLN1, DSCAM, GNPDA2, TMPPE, NR4A2, GABRA2, ABCG2, SPINK13, RFX6, INO80D, CITED2, ITPRIPL1, TRPC5, MB21D2, PCDHB2, SYNPO2, CYP4F11, KIT, PREPL, AJAP1, ROCK1P1, AHCY, DDX53

Gene set: S-Adenosylhomocysteine Hydrolase Participates Inheritance GSE94055 1
Study: GSE94055
